Organism: Homo sapiens
Source: Enrichr library LINCS L1000 Chem Pert
Set type: genes differentially expressed after treatment with a drug or compound
Resource: https://clue.io/

Up-regulated or higher (62):
VAV3 ANXA11 EPB41L2 APMAP ABHD2 ENPP1 EFNB2 HLA-DRA CERS4 ATF4 BPESC1 NALF2 CRIPT ELK4 ARHGAP35 RAE1 ATP1A1 CGREF1 BNC2 NOS3 CDK13 FUBP1 KRT84 ALDH3A1 CSK
AURKA CALY ZNF813 DSP WASHC3 PDE4DIP CNOT6 ARAP2 EN1 ATXN2L ATP6V0C NCK1 CCR9 CDC14B CD58 AOAH DDR2 FMO2 CHD3 CNPPD1 ALG12 ADGRE5 B4GALT1 BCR GABRB3
EAF2 ATP2C1 CASP6 KDR ANKRD12 CDADC1 GOSR1 MTCL1 CASKIN2 BMAL1 ASPH CRY2

Down-regulated or lower (24):
SLC26A1, PRKG1, TRAM2, PHKA1, COL4A3, CYP2A7, OR2W1, ZNF862, MAP2K7, ZNF83, CUL9, CDV3, ZNF91, PRR5, IFT81, EPS15, IL6ST, COPZ2, PRPF18, MTA1, MPP3, IARS2, SNHG20, NCK2

Gene list: CPD001 PC3 24H-triamterene-10.0
